# Rucaparib (phosphate)_SK-MEL-2

Organism: Homo sapiens
Source: Harmonizome dataset Tahoe Therapeutics Tahoe 100M Perturbation Atlas
Set type: drug perturbation
Association: gene-drug perturbation associations by differential expression of gene following drug perturbation
Measurement: gene expression by RNA-seq

Rucaparib (phosphate) perturbation in SK-MEL-2 cell line (Tahoe Therapeutics)

Increased expression (100):
- FN1 (fibronectin 1)
- FMN1 (formin 1)
- FNDC3B (fibronectin type III domain containing 3B)
- AKAP12 (A-kinase anchoring protein 12)
- SPAG9 (sperm associated antigen 9)
- NAV2 (neuron navigator 2)
- NRG3 (neuregulin 3)
- HSP90AB1 (heat shock protein 90 alpha family class B member 1)
- ICAM1 (intercellular adhesion molecule 1)
- SPTBN1 (spectrin beta, non-erythrocytic 1)
- NDRG1 (N-myc downstream regulated 1)
- PTPN12 (protein tyrosine phosphatase non-receptor type 12)
- CTNNA1 (catenin alpha 1)
- MSN (moesin)
- CD44 (CD44 molecule (IN blood group))
- SREBF2 (sterol regulatory element binding transcription factor 2)
- DYNC1H1 (dynein cytoplasmic 1 heavy chain 1)
- IGF2BP2 (insulin like growth factor 2 mRNA binding protein 2)
- ELL2 (elongation factor for RNA polymerase II 2)
- INPP5F (inositol polyphosphate-5-phosphatase F)
- FLNA (filamin A)
- NEDD4L (NEDD4 like E3 ubiquitin protein ligase)
- ANXA2 (annexin A2)
- LAMP2 (lysosome associated membrane protein 2)
- HELZ (helicase with zinc finger)
- BRWD3 (bromodomain and WD repeat domain containing 3)
- DCBLD2 (discoidin, CUB and LCCL domain containing 2)
- EP300 (EP300 lysine acetyltransferase)
- WWTR1 (WW domain containing transcription regulator 1)
- SMAD3 (SMAD family member 3)
- EEF1A1 (eukaryotic translation elongation factor 1 alpha 1)
- DSCAM (DS cell adhesion molecule)
- DST (dystonin)
- ERO1A (endoplasmic reticulum oxidoreductase 1 alpha)
- LDHA (lactate dehydrogenase A)
- AKT3 (AKT serine/threonine kinase 3)
- PGK1 (phosphoglycerate kinase 1)
- NPC1 (NPC intracellular cholesterol transporter 1)
- OGA (O-GlcNAcase)
- ANLN (anillin, actin binding protein)
- TXNRD1 (thioredoxin reductase 1)
- CXCL8 (C-X-C motif chemokine ligand 8)
- FLNB (filamin B)
- CLINT1 (clathrin interactor 1)
- EPS8 (EGFR pathway substrate 8, signaling adaptor)
- FMNL2 (formin like 2)
- RB1CC1 (RB1 inducible coiled-coil 1)
- GBE1 (1,4-alpha-glucan branching enzyme 1)
- ANKRD28 (ankyrin repeat domain 28)
- PTTG1IP (PTTG1 interacting protein)
- GNAI3 (G protein subunit alpha i3)
- TSC22D2 (TSC22 domain family member 2)
- NPM1 (nucleophosmin 1)
- MYH9 (myosin heavy chain 9)
- NOTCH2 (notch receptor 2)
- IL1RAP (interleukin 1 receptor accessory protein)
- CSDE1 (cold shock domain containing E1)
- UBR4 (ubiquitin protein ligase E3 component n-recognin 4)
- ATP13A3 (ATPase 13A3)
- TRIM33 (tripartite motif containing 33)
- LOC112694756 (uncharaterized LOC112694756)
- CHST11 (carbohydrate sulfotransferase 11)
- AFF4 (ALF transcription elongation factor 4)
- CANX (calnexin)
- SOD2 (superoxide dismutase 2)
- PHLDA1 (pleckstrin homology like domain family A member 1)
- TPM3 (tropomyosin 3)
- IL1RAPL1 (interleukin 1 receptor accessory protein like 1)
- GLS2 (glutaminase 2)
- SBF2 (SET binding factor 2)
- HIVEP2 (HIVEP zinc finger 2)
- AKAP13 (A-kinase anchoring protein 13)
- COPA (coat protein complex I subunit alpha)
- EIF4G2 (eukaryotic translation initiation factor 4 gamma 2)
- NCKAP1 (NCK associated protein 1)
- NGLY1 (N-glycanase 1)
- RUNX1 (RUNX family transcription factor 1)
- CLTC (clathrin heavy chain)
- SQSTM1 (sequestosome 1)
- CLIC4 (CLIC family member 4)
- MMAB (metabolism of cobalamin associated B)
- ANXA5 (annexin A5)
- NAMPT (nicotinamide phosphoribosyltransferase)
- ESYT2 (extended synaptotagmin 2)
- FNIP1 (folliculin interacting protein 1)
- FHIP1A (FHF complex subunit HOOK interacting protein 1A)
- ENO1 (enolase 1)
- EEF2 (eukaryotic translation elongation factor 2)
- ABL2 (ABL proto-oncogene 2, non-receptor tyrosine kinase)
- HUWE1 (HECT, UBA and WWE domain containing E3 ubiquitin protein ligase 1)
- ARRDC3 (arrestin domain containing 3)
- PRKCSH (PRKCSH beta subunit of glucosidase II)
- BHLHE40 (basic helix-loop-helix family member e40)
- PRELID2 (PRELI domain containing 2)
- GALNT2 (polypeptide N-acetylgalactosaminyltransferase 2)
- TFRC (transferrin receptor)
- TOP2A (DNA topoisomerase II alpha)
- JMJD1C (jumonji domain containing 1C)
- YWHAZ (tyrosine 3-monooxygenase/tryptophan 5-monooxygenase activation protein zeta)
- MKI67 (marker of proliferation Ki-67)

Decreased expression (100):
RPS3, NLGN1, RPL35A, RPL23, RPS6, RPS12, SERPINE2, HSP90AA1, LSAMP, FRMD4A, PTMA, RPL37A, RPL34, HSPA5, RPS13, RPS8, IMMP2L, RPS21, FTL, S100A9, RPLP2, TMSB10, HSP90B1, RPS29, RPS23,
RPL38, MT2A, RPS27A, RPS14, RPLP1, RPL36, EIF1, RPL9, RPS19, RACK1, RPS15, RPL27, RPL11, MAP1LC3B, RPL37, RPL12, RPS16, SOX5, NAP1L1, PEX5L, GARS1, IFI44L, SPARC, KCNQ5, TPT1,
PSMA7, RPL32, RAD51B, YWHAB, OAZ1, RPS10, RPL18, RPL13A, B2M, RPL31, ENO2, AUTS2, RPL36A, RPL30, HSPB1, LRMDA, RPL8, ACTG1, SEC61G, RPS17, RPS11, RPL27A, IFI6, CNIH3, ATP5MK,
TTC3, L3MBTL4, RPS27, ATF4, PFN1, RAN, ZNF704, COXFA4, CTNNA2, DLGAP1, MFSD12, NACA, FHIT, RPL17-C18orf32, RPL26, NUCKS1, LINC02798, SLC25A5, DDX18, RPS5, ROBO2, MAGI2, SUMF1, RPS20, C11orf58
